MGS59 Human quad DMD v ctl PMID 12415109
Homo sapiens, Enrichr library SysMyo Muscle Gene Sets

Study: PMID:12415109
Set type: genes differentially expressed in disease samples or models against controls
Resource: http://sys-myo.rhcloud.com/

Down-regulated or lower (14):
- UCP3 (uncoupling protein 3)
- UPK3A (uroplakin 3A)
- RPL3L (ribosomal protein L3 like)
- SCN1B (sodium voltage-gated channel beta subunit 1)
- DMD (dystrophin)
- PDE4D (phosphodiesterase 4D)
- GAMT (guanidinoacetate N-methyltransferase)
- LMOD1 (leiomodin 1)
- ALDH2 (aldehyde dehydrogenase 2 family member)
- PTPN3 (protein tyrosine phosphatase non-receptor type 3)
- ART3 (ADP-ribosyltransferase 3 (inactive))
- SMPDL3A (sphingomyelin phosphodiesterase acid like 3A)
- PFKFB1 (6-phosphofructo-2-kinase/fructose-2,6-biphosphatase 1)
- MAOB (monoamine oxidase B)
